# Bestatin (hydrochloride)_C32

Organism: Homo sapiens
Source: Harmonizome dataset Tahoe Therapeutics Tahoe 100M Perturbation Atlas
Set type: drug perturbation
Association: gene-drug perturbation associations by differential expression of gene following drug perturbation
Measurement: gene expression by RNA-seq

Bestatin (hydrochloride) perturbation in C32 cell line (Tahoe Therapeutics)

Increased expression (100):
- FN1 (fibronectin 1)
- VGF (VGF nerve growth factor inducible)
- FMN1 (formin 1)
- NAMPT (nicotinamide phosphoribosyltransferase)
- IFI16 (interferon gamma inducible protein 16)
- HSP90AB1 (heat shock protein 90 alpha family class B member 1)
- KMT2E (lysine methyltransferase 2E (inactive))
- APP (amyloid beta precursor protein)
- ITPR2 (inositol 1,4,5-trisphosphate receptor type 2)
- FRMD4A (FERM domain containing 4A)
- PI15 (peptidase inhibitor 15)
- ICAM1 (intercellular adhesion molecule 1)
- ZYX (zyxin)
- TNNC1 (troponin C1, slow skeletal and cardiac type)
- SFTPA2 (surfactant protein A2)
- ENO1 (enolase 1)
- GPC6 (glypican 6)
- WWTR1 (WW domain containing transcription regulator 1)
- TSC22D1 (TSC22 domain family member 1)
- LAMB1 (laminin subunit beta 1)
- DST (dystonin)
- NPM1 (nucleophosmin 1)
- ACSL3 (acyl-CoA synthetase long chain family member 3)
- MMP14 (matrix metallopeptidase 14)
- MYH9 (myosin heavy chain 9)
- PTPN12 (protein tyrosine phosphatase non-receptor type 12)
- RCAN1 (regulator of calcineurin 1)
- CPEB2 (cytoplasmic polyadenylation element binding protein 2)
- PHLDA1 (pleckstrin homology like domain family A member 1)
- PRKAR1A (protein kinase cAMP-dependent type I regulatory subunit alpha)
- RERE (arginine-glutamic acid dipeptide repeats)
- SRPK2 (SRSF protein kinase 2)
- PPFIBP1 (PPFIB scaffold protein 1)
- AHR (aryl hydrocarbon receptor)
- APLP2 (amyloid beta precursor like protein 2)
- HIF1A (hypoxia inducible factor 1 subunit alpha)
- SPRED2 (sprouty related EVH1 domain containing 2)
- LDHA (lactate dehydrogenase A)
- CTNNA1 (catenin alpha 1)
- TMEM178B (transmembrane protein 178B)
- MTPN (myotrophin)
- SPARC (secreted protein acidic and cysteine rich)
- HNRNPA2B1 (heterogeneous nuclear ribonucleoprotein A2/B1)
- PLA2G4A (phospholipase A2 group IVA)
- VMP1 (vacuole membrane protein 1)
- CAMSAP2 (calmodulin regulated spectrin associated protein family member 2)
- ATP2B4 (ATPase plasma membrane Ca2+ transporting 4)
- ITGB1 (integrin subunit beta 1)
- LEF1 (lymphoid enhancer binding factor 1)
- SPRED1 (sprouty related EVH1 domain containing 1)
- MCL1 (MCL1 apoptosis regulator, BCL2 family member)
- CTNND1 (catenin delta 1)
- PDE10A (phosphodiesterase 10A)
- PLEC (plectin)
- PTPRJ (protein tyrosine phosphatase receptor type J)
- TMTC2 (transmembrane O-mannosyltransferase targeting cadherins 2)
- SEM1 (SEM1 26S proteasome subunit)
- UHMK1 (U2AF homology motif kinase 1)
- SERPINA3 (serpin family A member 3)
- SOD2 (superoxide dismutase 2)
- CSNK1A1 (casein kinase 1 alpha 1)
- ACTN1 (actinin alpha 1)
- PDE4D (phosphodiesterase 4D)
- AHNAK (AHNAK nucleoprotein)
- PPP1R15A (protein phosphatase 1 regulatory subunit 15A)
- CDH19 (cadherin 19)
- RB1CC1 (RB1 inducible coiled-coil 1)
- CLIC4 (CLIC family member 4)
- PGK1 (phosphoglycerate kinase 1)
- LOC112694756 (uncharaterized LOC112694756)
- COPA (coat protein complex I subunit alpha)
- IL6ST (interleukin 6 cytokine family signal transducer)
- SLC26A2 (solute carrier family 26 member 2)
- A2M (alpha-2-macroglobulin)
- DDIT4 (DNA damage inducible transcript 4)
- IVNS1ABP (influenza virus NS1A binding protein)
- PTGS2 (prostaglandin-endoperoxide synthase 2)
- COL19A1 (collagen type XIX alpha 1 chain)
- EPS8 (EGFR pathway substrate 8, signaling adaptor)
- ACTN4 (actinin alpha 4)
- LOC102724023 (glutamine amidotransferase class 1 domain containing 3B)
- MRTFA (myocardin related transcription factor A)
- BZW1 (basic leucine zipper and W2 domains 1)
- GAS7 (growth arrest specific 7)
- CALU (calumenin)
- IQGAP1 (IQ motif containing GTPase activating protein 1)
- PKM (pyruvate kinase M1/2)
- ARRDC3 (arrestin domain containing 3)
- CANX (calnexin)
- VCL (vinculin)
- BICD1 (BICD cargo adaptor 1)
- EEF2 (eukaryotic translation elongation factor 2)
- UBE2H (ubiquitin conjugating enzyme E2 H)
- INPP5F (inositol polyphosphate-5-phosphatase F)
- MAGI2 (membrane associated guanylate kinase, WW and PDZ domain containing 2)
- PABPC1 (poly(A) binding protein cytoplasmic 1)
- KDM3A (lysine demethylase 3A)
- TAGLN2 (transgelin 2)
- MT2A (metallothionein 2A)
- SHC4 (SHC adaptor protein 4)

Decreased expression (100):
GAPDH, HSP90B1, NLGN1, FMNL2, HILPDA, TMSB10, HSPA5, IGFBP3, NDRG1, S100A6, OXR1, SCFD2, TANC2, HLA-B, PTK2, PDIA4, AKAP12, FYN, TBC1D22A, ZNF704, WSB1, PHF21A, TIMP3, RBMS3, ITPR1,
BABAM2, RBPJ, PRELID2, MAML3, HSPG2, RAD51B, NPR2, ERO1A, RPL35A, TMEM158, CTTNBP2, PARVB, MARK3, PLOD2, RCOR1, BAIAP2L1, PTTG1IP, VDAC1, FNDC3B, ADM, TRIM2, HIVEP3, AGAP1, BIRC6, BACE2,
ENO2, CHSY1, CUX1, EXOC4, TAX1BP1, NT5C3A, PDK3, CLMN, PYGB, CABIN1, FLNB, PPFIA1, TPT1, ARFGEF3, ZBTB20, RPS8, RNF24, RPL34, AKT3, P4HB, PRKRIP1, BRWD1, MTHFD1L, FBXO11, C1orf21,
ANO10, CTSD, PTMA, PTPRM, CD109, RPS24, GDF15, PTPN14, IMMP2L, RPL28, TENT4A, CNOT2, SETD5, PTPRF, CENPF, SCFD1, TNKS, FTL, SMURF2, KHDRBS1, ZSWIM6, RRBP1, TBCA, MEIS2, CERT1
